Organism: Mus musculus
Source: Enrichr library RNA-Seq Disease Gene and Drug Signatures from GEO
Set type: genes differentially expressed between conditions of a GEO RNA-seq study
Resource: http://www.ncbi.nlm.nih.gov/geo/

Up-regulated or higher (499):
Srsf11, Egfl7, Etv5, Kdr, Selenop, Rps7, mt-Co3, Serinc3, Cert1, Gm9843, Rnf169, Ccdc141, Ccl3, Tpt1, Cd163, Rpl9, Rps18, Ptma, Ndrg1, Kctd12, Rps27, Ptprj, Hnrnpdl, Hnrnpk, Klf6,
Son, Zfp36l2, Rps3a1, Ncor2, Jcad, Rpl18, Ski, Adgrf5, Lilrb4a, Serpine1, Dnm2, Sult1a1, Zfand5, Man2a2, Plcg2, Rpl13a, Tie1, S100a9, Cdk11b, Acvrl1, Pmp22, Slc7a5, Chd9, Klf4, Zfp36l1,
Rps6, Slc25a3, Rgs3, Pik3r1, Odc1, Gas6, Man2b1, Esyt1, Sema3c, Cdk6, Id1, Eif5, Ly6c1, Cyfip1, Slco2b1, Fkbp5, Sort1, Mef2a, Pim3, Ccdc88b, Tubgcp5, Socs3, Hnrnpa1, Atp13a2, Thrap3,
Tagap, Tbc1d14, Tmcc3, Rpl21, Ubb, Leng8, Mprip, Ablim1, Stx7, Lamp1, Gnai2, Actg1, Sfpq, Tns1, Slco1c1, Rbm3, Agrn, Anxa3, Prom1, Pld4, Pald1, Ltc4s, Hmgb1, Egr1, Dhx15,
Furin, Rpl13, Srsf2, Ppcdc, Csnk1e, Ctnnb1, Abcd1, Slc38a6, Itih5, Rpl17, Jun, Il1b, Cd2ap, Tsc22d1, Eif4a1, Lilrb4b, Per1, Gns, Apoe, Abtb1, Spock2, Ikzf1, Marcksl1, Snrnp70, Dst,
Gigyf1, Hnrnpa2b1, Colgalt1, P2rx7, Rps25, Sidt2, Clk1, Adrb2, Hexb, Rpl35a, Tsc22d3, mt-Co1, Sptbn1, Ptprb, Net1, Sh2b3, Chd4, Rapgef1, Nav3, Fosb, Kif21b, Lifr, Fus, Rpl19, Ankrd13a,
Gpcpd1, Rpl10, Ccl6, Ece1, Sdc3, Srsf6, Il6st, Abcc4, Mon2, Elmo1, Phka2, Ewsr1, Rpl11, Iqgap1, Rnase4, Psap, Nherf2, Btg2, Plod1, Cic, Flcn, Msl1, Isyna1, Brf1, Itpr3,
Midn, Klf13, Mafk, Kmt2b, Tgfbi, Msn, H3f3b, Edn1, Pfkfb3, Trpm7, Pde1b, Arglu1, Cirbp, Rubcnl, Plp1, Dennd5a, Rps19, Slc2a1, Ankrd16, Klf2, Tlr7, Cdc42bpb, Rrbp1, Ier2, Clip1,
Kank3, Ptgs1, Actn4, Lair1, Apcdd1, Sbf1, Stard9, Ppp1r15a, Xdh, Brd2, Siglech, Jade2, Csf1r, Rpl6, Aplp2, P4hb, Eogt, Lama5, Rplp0, Rpl30, Nfic, Slc6a6, Rpl10a, Sema7a, Sat1,
Adipor2, Jund, Adgre5, Pnrc1, Atxn2l, Mtmr6, Tfrc, Jmjd1c, Wdr81, Iffo1, Dusp1, Esam, Rpl4, Igf1r, Wasf2, Rpl14, Pcif1, Epas1, Notch4, Flt1, Dhx9, Hgsnat, Alox5, Noct, Cdh5,
Inpp5d, Ncf1, Rpl32, Ccnl1, Fgd2, Myo1c, Sall1, Lamb2, Pxn, Tmem259, Srrt, Igfbp3, Luc7l2, Junb, Cep85, Coro1a, Rack1, Atp1a1, Arpc1b, Extl3, Fbxl20, Plat, Mal, Eif4g3, Fmnl3,
Ctdsp2, Mcf2l, Slc12a9, Rps11, Rpsa, Git2, Pde2a, Rassf2, Sun2, Adamts10, Atp2b1, Aldh2, Srsf3, Bsg, Srgn, Cd37, Stk17b, Lgmn, Ankrd11, Washc2, Ppp1r21, Nr4a1, Hipk1, Dock6, Hps3,
Ddx5, Ehmt2, Timp3, Nfkbid, Wsb1, Mat2a, Rps14, Eln, Sf1, Podxl, Gem, Tnf, Cables1, Ddit4, Nid2, Lrp1, Kdm6b, Zswim8, Hnrnpu, Garre1, Col15a1, Atp6-ps, Wdr26, Tbc1d16, Mbd6,
Npc1, Ldb1, Rps12-ps3, Ptk2b, Asxl1, Ppp1r12c, Pltp, Pan2, Adcy7, Ptprg, Map4k4, Rgs2, Cldn5, Id3, Rps23-ps1, Map4k2, Afap1l1, Gusb, Rin2, Arsb, Rps5, Plcg1, Rgs1, Eif4g2, Ahnak,
Tln1, Ints6l, Asah1, Rps16, Ltbp4, Stat3, Rps4x, Pip5k1c, Zfp36, Tgfbr2, Tpcn1, Tob2, Polr2a, Slc16a1, Abcb1a, Dock9, Ptp4a1, Fos, Ccnl2, Slc38a2, Osbpl11, Clic4, Col4a2, Gm28661, Cfl1,
Ccn1, Cdk19, Gm20605, Ubc, Il6ra, Sox17, Galnt15, Gata2, Atf4, Txnip, Rpl18a, Nisch, Nckap1l, Ppfibp1, Flna, Tnfaip3, Mcl1, Rhob, Havcr2, Mlxip, Nucleolin, Fermt3, Tcf25, Mafb, Mtdh,
Robo4, Rsrp1, Ogfrl1, Itm2a, Rpl8, Slc3a2, Sptan1, Eef1a1, Eef2, Ttyh3, Gm5641, mt-Nd1, Slc39a10, Akna, Srrm1, Cd33, Gm10275, Pcna, Rps2, Fn1, Arhgdia, Sgk1, Edem1, Abca7, App,
Srsf5, Nfkbia, Reep3, Ddx39b, Hnrnpl, Glul, Rbm26, Srgap2, Fes, Slc7a8, Cavin1, Pde3b, Rps24, Whrn, Rps10, Eif3a, Sparcl1, Mast3, S100a8, Dgkz, Rplp2, Gpi1, Pabpc1, Ncstn, Pecam1,
Fam107a, P2ry12, Srrm2, Mef2c, Ftl1, Vwf, Hnrnph1, Ddx3x, Trpm2, Rps9, Mlxipl, Sgms1, Cxcl12, Ube2i, Parvb, Lsp1, Ighm, Ier3, Heatr5a, Slc38a3, Ccn2, Rpl7a, Nxf1, C130074G19Rik, Eif1,
Rpl3, Atp10a, Sqstm1, Cited2, Pnpla2, Gm15500, Rnf144b, Irak1, Abcg2, Fnbp4, Btg1, Rpl24, Dgkd, Rptor, Med12, Fmnl1, Vim, Fnbp1, Slco1a4, Fth1, Rps3, Rps8, Ier5, Dusp6

Down-regulated or lower (499):
Gcnt1, Trpm3, Cd164, Thbd, Tsc22d4, Asph, Tgfbr1, Dock7, Slc2a5, H2-Aa, Arap3, Csf1, Syk, Magt1, Itgam, Pag1, Kcnd1, Kdm3b, Tnfrsf21, Slc25a45, Nes, Ints3, Prpsap2, Usp9x, Cbl,
mt-Nd5, Slc25a11, Cfh, AW822252, Ctsz, Gna12, Plau, Sowahc, Mcfd2, Nagpa, Sema6d, Sqor, Gpr165, Hsp90b1, Mecp2, Sema4d, Pla2g15, Cst3, Trim65, Csf3r, Ttc7, Arhgef40, Bin2, Entpd1, Calm2,
Ptms, Manf, Rhoh, Cyb561a3, Cd86, Bicd2, Mrfap1, Rab6b, Ttr, Clec5a, St6gal1, Specc1, Klhdc8b, Hdlbp, Ttll3, Calr, Inpp4b, Slc37a2, Dock8, Pgk1, Fam91a1, Nrros, Chpt1, Cd81, Tmsb4x,
Sdf2l1, Tmem273, Vcam1, Arpc4, Trib1, Tppp, Sspo, Clic6, Tor4a, Il21r, Ldhb, Gapdh, Scarb2, Hspb1, Acp2, Abcc5, Man1c1, Capza2, Rgs10, Zeb2, Grk2, Trf, Tlr3, Gzma, Rhoq,
Pou2f2, Clu, Atp6v1c1, Qki, Lcp2, Spata13, Ifngr1, Hspa1a, Rtn4rl1, Tmem176b, Tuba1b, Tyrobp, Vat1l, Gvin1, Clta, Dock10, Ptgfrn, Ppfia4, Gpr34, C1qc, Cebpa, H2-Eb1, Rbm28, mt-Nd4, Ids,
Ifi27, Abca1, Hyou1, Ccnd2, Bco2, Ifngr2, Timp2, BC037034, Pdia6, Slc1a3, Irf8, Otud1, Ubb-ps, Foxj1, Gm29013, Arrb2, Abi3, Trim8, H2-Q6, Tmem176a, Rreb1, Arl6ip1, Zbtb18, Picalm, Hspd1,
Creg1, Pea15a, Slc9a9, Pcbp1, Hnrnpc, Itm2c, Sec14l1, Abhd17c, Gtf2i, Papola, Agpat1, Hook3, Hspa5, Ak1, Cysltr1, Zfp710, Dapp1, Ca12, Adam17, Rnpep, Tgfb1, Sdcbp, Tifab, Mob1a, Slc15a4,
Col27a1, Hpgds, Stab1, Lamp2, Numa1, Tuba1a, Il13ra1, Tanc2, Atp6v0b, Canx, Rassf4, Slmap, Ccdc93, Ccdc97, Mtcl2, Ccnd1, Prcp, Gpr84, Wls, Cxcl16, Cd83, Ctsb, Ahsa1, Tpp1, Dynll2,
Sting1, Ywhae, P2ry6, Pdia3, Nr3c1, Huwe1, Abca9, Hsph1, Mfrp, Sirpa, Rab3il1, Efhd2, Dhrs3, Ypel3, Dnaja1, Asb2, Ywhah, Gna15, mt-Nd4l, Pygo2, Akirin2, Aldoa, Tlr4, Gadd45g, Scoc,
F5, Ppp1r9b, Rnf19b, Dalrd3, Slc16a6, Zkscan3, Mib2, Zmiz1, C5ar2, Slc4a2, Reep5, Enpp2, Ctsa, Adgre1, Ahcyl2, Nrp1, Slc25a37, Otulinl, Cxxc5, Basp1, Tpi1, Ghitm, Spi1, Comt, Soat1,
Trem2, Tnfrsf1b, Atmin, Bmp2k, Rgmb, Il16, Rasal3, Tbc1d8, Cltc, Lpcat2, Nfam1, Hsp90ab1, Lcp1, Nopchap1, Ivns1abp, Cotl1, Vav2, Cnpy3, H2-Ab1, Siglece, Gramd1a, Gabbr1, Pros1, Slc12a2, Il17ra,
Ap3d1, Fcrl2, Pbxip1, Pgam1, Tcirg1, Dagla, Limd2, Selplg, Slc35h1, Tm6sf1, mt-Nd2, Hexa, Unc93b1, Gnas, Mertk, Pdgfb, Pak1, Ecrg4, Bin1, Cd34, Nfya, Dctn5, Fads1, Gm13889, Atp2b3,
Col9a3, Fcgr1, Ncf2, Prps2, Rps6ka1, Gm7336, Ddx17, Ctsc, Washc4, Cd63, Lag3, Plxnb2, Mlec, Plod3, GM10800, Dusp11, Arid1a, H2-K1, Capn3, Ntpcr, Mycbp2, Adam15, Tmx4, Cd300c2, Mtrnr2l7,
Adamts1, Tapbp, Cdk5r1, Cd68, Serpine2, Dtx4, Sash3, P4ha1, C1qa, Man2b2, Hnrnpul1, B4galt6, Ptges3, Frmd4b, Igf2, Stard3, Erp29, Marf1, Cep350, Laptm4a, Dnajb1, Ckb, Gng10, Twf2, Scn1b,
Cyth4, Ccr5, Zbtb20, Nfix, Tspan14, GM15662, Zfp385a, Abhd12, Src, Vwa5a, Usp35, Gprasp2, Snta1, Fcgr2b, Rap1gds1, Tmem33, Hspa1b, Tm9sf2, Lhfpl2, Pyroxd2, Myo18b, Cflar, Ptafr, Il10ra, Mdh1,
Aif1, Slc40a1, Myo1f, mt-Nd6, Cd53, P3h2, Nnat, Mgat5, Map2k1, Itm2b, Tgoln1, Calm3, Serpinh1, Scamp5, Fbln5, Tlr12, Fchsd2, Tcn2, Zfp467, Cd300a, Atf3, Oxct1, Clcn4, Itgb5, Tmed7,
Mid1, Tmem119, Atp1b1, Cd82, Maged1, Tspan31, Pgcka1, Eeig2, Lars2, Kl, Il10rb, Macf1, Evl, Adgrg1, Paip1, P2ry13, Erdr1x, Cd74, Gvin2, Gaa, Ptpn6, Plekho1, mt-Cytb, RP23-145I16, Stip1,
Fscn1, St13, Gprasp1, Pde4dip, Pycard, Dcaf12, Rp2, Ctsd, Nuak1, Rgl2, Atp8a1, Gal3st4, B2m, Fcer1g, Pde4b, Cd9, Etnk1, Cebpg, Pfkl, mt-Atp6, Smap2, Adora3, Gm42927, Tubb4b, Naip5,
Zfp706, C1qb, Eno1, AC149090, Fyb1, Blnk, Tbc1d9, Ptprc, Lyn, Hspa8, Hacd4, Tlr2, Ube2l3, Hk2, Igfbp2, Nlrp1b, Arl8b, Sparc, Arf3, Klhl9, Dpysl2, Gtpbp2, Tspan3, Spcs2, Celf2,
C5ar1, Marcks, Chordc1, Dnajc7, Ly6e, Cfap74, mt-Co2, Xbp1, Frmd4a, Cadm1, H2-Q7, Olfml3, Fkbp4, Glmp, Dusp7, Cx3cr1, Phyhd1, BC017643, Chtf8, Arl1, Sppl2a, F11r, Gngt2, Pdia4

Gene set: Mecp2 Microglia Null GSE66211
Study: GSE66211
